Organism: Homo sapiens
Source: Enrichr library LINCS L1000 Chem Pert
Set type: genes differentially expressed after treatment with a drug or compound
Resource: https://clue.io/

Up-regulated or higher (89):
- TPP1 (tripeptidyl peptidase 1)
- HBD (hemoglobin subunit delta)
- NBR1 (NBR1 autophagy cargo receptor)
- FAXDC2 (fatty acid hydroxylase domain containing 2)
- LAMC2 (laminin subunit gamma 2)
- COQ8A (coenzyme Q8A)
- FHL1 (four and a half LIM domains 1)
- NOP53 (NOP53 ribosome biogenesis factor)
- CREBL2 (cAMP responsive element binding protein like 2)
- CD55 (CD55 molecule (Cromer blood group))
- ITPR3 (inositol 1,4,5-trisphosphate receptor type 3)
- HOXA10 (homeobox A10)
- VNN1 (vanin 1)
- IRS1 (insulin receptor substrate 1)
- CTSB (cathepsin B)
- PLCB4 (phospholipase C beta 4)
- EIF4B (eukaryotic translation initiation factor 4B)
- HMGA2 (high mobility group AT-hook 2)
- LAMB3 (laminin subunit beta 3)
- POLR1D (RNA polymerase I and III subunit D)
- PDK4 (pyruvate dehydrogenase kinase 4)
- KCNMA1 (potassium calcium-activated channel subfamily M alpha 1)
- IFITM1 (interferon induced transmembrane protein 1)
- AMIGO2 (adhesion molecule with Ig like domain 2)
- CPM (carboxypeptidase M)
- DUSP4 (dual specificity phosphatase 4)
- ARMCX1 (armadillo repeat containing X-linked 1)
- OPTN (optineurin)
- CRYAB (crystallin alpha B)
- DIAPH2 (diaphanous related formin 2)
- LXN (latexin)
- G0S2 (G0/G1 switch 2)
- STAP2 (signal transducing adaptor family member 2)
- ST6GALNAC2 (ST6 N-acetylgalactosaminide alpha-2,6-sialyltransferase 2)
- LAMP2 (lysosome associated membrane protein 2)
- ZNF277 (zinc finger protein 277)
- SERINC1 (serine incorporator 1)
- LGALS3 (galectin 3)
- HBP1 (HMG-box transcription factor 1)
- IGF2BP2 (insulin like growth factor 2 mRNA binding protein 2)
- SERPINF1 (serpin family F member 1)
- OLFM4 (olfactomedin 4)
- LAMA3 (laminin subunit alpha 3)
- VAT1 (vesicle amine transport 1)
- EGFR (epidermal growth factor receptor)
- ANKRD36B (ankyrin repeat domain 36B)
- ECHDC2 (enoyl-CoA hydratase domain containing 2)
- F12 (coagulation factor XII)
- PLA2G2A (phospholipase A2 group IIA)
- BEX1 (brain expressed X-linked 1)
- ANPEP (alanyl aminopeptidase, membrane)
- MXI1 (MAX interactor 1, dimerization protein)
- SPINK2 (serine peptidase inhibitor Kazal type 2)
- SFRP4 (secreted frizzled related protein 4)
- GPR137B (G protein-coupled receptor 137B)
- MAFF (MAF bZIP transcription factor F)
- F13A1 (coagulation factor XIII A chain)
- SLC31A2 (solute carrier family 31 member 2)
- IDS (iduronate 2-sulfatase)
- EID1 (EP300 interacting inhibitor of differentiation 1)
- BHLHE41 (basic helix-loop-helix family member e41)
- H2AC25 (H2A clustered histone 25)
- SGK1 (serum/glucocorticoid regulated kinase 1)
- SOD2 (superoxide dismutase 2)
- SQSTM1 (sequestosome 1)
- H2BC5 (H2B clustered histone 5)
- RGS10 (regulator of G protein signaling 10)
- MERTK (MER proto-oncogene, tyrosine kinase)
- SFRP1 (secreted frizzled related protein 1)
- CA1 (carbonic anhydrase 1)
- ANXA4 (annexin A4)
- BTG1 (BTG anti-proliferation factor 1)
- NCK2 (NCK adaptor protein 2)
- BEX4 (brain expressed X-linked 4)
- APOD (apolipoprotein D)
- SNHG32 (small nucleolar RNA host gene 32)
- JAG1 (jagged canonical Notch ligand 1)
- IGBP1 (immunoglobulin binding protein 1)
- CHRDL1 (chordin like 1)
- PLEKHA5 (pleckstrin homology domain containing A5)
- SYNE3 (spectrin repeat containing nuclear envelope family member 3)
- ABCA1 (ATP binding cassette subfamily A member 1)
- MME (membrane metalloendopeptidase)
- RNMT (RNA guanine-7 methyltransferase)
- DUSP1 (dual specificity phosphatase 1)
- GPNMB (glycoprotein nmb)
- CD24 (CD24 molecule)
- AOX1 (aldehyde oxidase 1)
- IRS2 (insulin receptor substrate 2)

Down-regulated or lower (86):
BIRC5, CCNA2, SRM, IGL, RRM2, PARP2, PRC1, KRT10, NQO1, ZWINT, H2AX, EZH2, CENPE, CDC25A, FOLR1, RNPS1, NCAPG, KIF20A, SUV39H1, PSAT1, H4C3, SPC25, FGFR3, FEN1, LMO4,
ASPM, TUBB4B, GTSE1, CCNF, CDCA3, AKR1B10, SLC7A11, DHCR24, PHGDH, LIMCH1, NFATC3, SFN, TACC3, CIT, GATA3, NR2F6, ELAVL1, HMGB2, PBK, MELK, NUSAP1, COPS7A, RAD51C, UBE2S, CKS2,
PEG10, MAP4K4, ARPC5L, SFTPA2, MAD2L1, NCAPG2, CYP4B1, KIF18B, MALL, BARD1, RANBP1, RFC5, DDIT4, FOXM1, CDC42, AUTS2, CENPF, TMPO, TPX2, CDK1, RACGAP1, EMP2, NEIL3, LMNB1, BUB1,
GINS2, ASF1B, DTL, PLK1, SHCBP1, MKI67, MSMO1, CCNB2, CENPU, LSM4, TRIP13

Gene list: LJP006 HME1 24H-GDC-0941-3.33
